Gene set: BRD-K50140147_NVP-TAE684_MDAMB231_24_h_1.11_um
Species: Homo sapiens
Database: Harmonizome dataset LINCS L1000 CMAP Signatures of Differentially Expressed Genes for Small Molecules
Set type: small molecule perturbation
Association: gene-small molecule associations by differential expression of gene following small molecule perturbation
Measurement: gene expression by L1000 assay

Increased expression (57):
- H2BC12 (H2B clustered histone 12)
- AHR (aryl hydrocarbon receptor)
- SC5D (sterol-C5-desaturase)
- TFPI (tissue factor pathway inhibitor)
- HLA-E (major histocompatibility complex, class I, E)
- KYNU (kynureninase)
- SULT1C2 (sulfotransferase family 1C member 2)
- MXI1 (MAX interactor 1, dimerization protein)
- TXNIP (thioredoxin interacting protein)
- DUSP4 (dual specificity phosphatase 4)
- GOLGA8B (golgin A8 family member B)
- CD74 (CD74 molecule)
- CPS1 (carbamoyl-phosphate synthase 1)
- DAXX (death domain associated protein)
- SCD (stearoyl-CoA desaturase)
- SPINK2 (serine peptidase inhibitor Kazal type 2)
- PBXIP1 (PBX homeobox interacting protein 1)
- NR3C1 (nuclear receptor subfamily 3 group C member 1)
- MSMO1 (methylsterol monooxygenase 1)
- BNIP3L (BCL2 interacting protein 3 like)
- ICAM1 (intercellular adhesion molecule 1)
- ETV1 (ETS variant transcription factor 1)
- C6orf62 (chromosome 6 open reading frame 62)
- GOLGA8H (golgin A8 family member H)
- ATF3 (activating transcription factor 3)
- SFXN3 (sideroflexin 3)
- LDLR (low density lipoprotein receptor)
- PGGHG (protein-glucosylgalactosylhydroxylysine glucosidase)
- SEL1L3 (SEL1L family member 3)
- FOXO4 (forkhead box O4)
- CFI (complement factor I)
- VAMP8 (vesicle associated membrane protein 8)
- ELF1 (E74 like ETS transcription factor 1)
- CXCL8 (C-X-C motif chemokine ligand 8)
- 1060P11.3
- NFKBIA (NFKB inhibitor alpha)
- ORAI3 (ORAI calcium release-activated calcium modulator 3)
- FADS2 (fatty acid desaturase 2)
- FADS1 (fatty acid desaturase 1)
- FILIP1L (filamin A interacting protein 1 like)
- GBP2 (guanylate binding protein 2)
- DDIT4 (DNA damage inducible transcript 4)
- BST2 (bone marrow stromal cell antigen 2)
- BEX1 (brain expressed X-linked 1)
- TUBA1A (tubulin alpha 1a)
- PON2 (paraoxonase 2)
- BBX (BBX high mobility group box domain containing)
- GOLGA8A (golgin A8 family member A)
- MEIS1 (Meis homeobox 1)
- HMGCS1 (3-hydroxy-3-methylglutaryl-CoA synthase 1)
- BHLHE41 (basic helix-loop-helix family member e41)
- TNS3 (tensin 3)
- LXN (latexin)
- FDFT1 (farnesyl-diphosphate farnesyltransferase 1)
- MAF (MAF bZIP transcription factor)
- ALDOC (aldolase, fructose-bisphosphate C)
- FAM13A (family with sequence similarity 13 member A)

Decreased expression (77):
APOBEC3A, AURKB, AUTS2, BIN1, BZW2, CA2, CCL19, CCNA2, CCNF, CD24, CDC25A, CDC45, CDC6, CDK1, CEACAM1, CENPU, COQ2, CXCL13, DBF4, DKK1, DLGAP5, DSCC1, DTL, EMP1, ENPP2,
FABP5, FANCI, FEN1, FOSL1, FOXM1, GABRP, GINS1, GINS2, GMNN, HMGB2, IL13RA2, IL1R2, KRT15, KRT5, LEFTY1, MAD2L1, MALL, MCM10, MCM3, MCM5, MMP12, MRPS2, MYBL1, NPY, NRG1,
NSD2, NUSAP1, OIP5, PENK, PLAC8, PLXNA2, POLE2, POLR2I, PRIM1, RAD51AP1, RANBP1, RFC2, RFC3, RFC5, RRM2, RTN1, SERPINA1, SNAP25, SPP1, SRSF7, STEAP1, STMN2, TAC1, TEAD4, TMPO,
UBE2C, USP1
